# tretinoin homo sapiens gpl96 gds3089 chdir

Organism: Homo sapiens
Source: Enrichr library Drug Perturbations from GEO 2014
Set type: genes differentially expressed after treatment with a drug or compound
Resource: http://www.ncbi.nlm.nih.gov/geo/

Up-regulated or higher (113):
- 221798_X_AT
- ACTG1 (actin gamma 1)
- ADSL (adenylosuccinate lyase)
- ATF4 (activating transcription factor 4)
- ATP5F1A (ATP synthase F1 subunit alpha)
- ATP5PB (ATP synthase peripheral stalk-membrane subunit b)
- BTF3 (basic transcription factor 3)
- CCNB1IP1 (cyclin B1 interacting protein 1)
- CCT2 (chaperonin containing TCP1 subunit 2)
- CCT8 (chaperonin containing TCP1 subunit 8)
- CYCS (cytochrome c, somatic)
- DARS1 (aspartyl-tRNA synthetase 1)
- DUT (deoxyuridine triphosphatase)
- EEF1A1 (eukaryotic translation elongation factor 1 alpha 1)
- EEF1G (eukaryotic translation elongation factor 1 gamma)
- EIF1 (eukaryotic translation initiation factor 1)
- EIF3CL (eukaryotic translation initiation factor 3 subunit C like)
- EIF3E (eukaryotic translation initiation factor 3 subunit E)
- EIF4EBP1 (eukaryotic translation initiation factor 4E binding protein 1)
- ENO1 (enolase 1)
- EPRS1 (glutamyl-prolyl-tRNA synthetase 1)
- FABP5 (fatty acid binding protein 5)
- FBL (fibrillarin rRNA 2'-O-methyltransferase)
- GAPDH (glyceraldehyde-3-phosphate dehydrogenase)
- GARS1 (glycyl-tRNA synthetase 1)
- H2AZ1 (H2A.Z variant histone 1)
- HLA-A (major histocompatibility complex, class I, A)
- HLA-B (major histocompatibility complex, class I, B)
- HLA-C (major histocompatibility complex, class I, C)
- HMGA1 (high mobility group AT-hook 1)
- HMGB1 (high mobility group box 1)
- HMGN1 (high mobility group nucleosome binding domain 1)
- HNRNPA2B1 (heterogeneous nuclear ribonucleoprotein A2/B1)
- HNRNPAB (heterogeneous nuclear ribonucleoprotein A/B)
- HSPD1 (heat shock protein family D (Hsp60) member 1)
- IMPDH2 (inosine monophosphate dehydrogenase 2)
- LDHA (lactate dehydrogenase A)
- LDHB (lactate dehydrogenase B)
- MPO (myeloperoxidase)
- MYB (MYB proto-oncogene, transcription factor)
- MYC (MYC proto-oncogene, bHLH transcription factor)
- NACA (nascent polypeptide associated complex subunit alpha)
- NAT10 (N-acetyltransferase 10)
- NME1-NME2 (NME1-NME2 readthrough)
- NOP53 (NOP53 ribosome biogenesis factor)
- NPM1 (nucleophosmin 1)
- NUCLEOLIN (nucleolin multifunctional protein)
- ODC1 (ornithine decarboxylase 1)
- ORM1 (orosomucoid 1)
- P4HB (prolyl 4-hydroxylase subunit beta)
- PABPC1 (poly(A) binding protein cytoplasmic 1)
- PABPC3 (poly(A) binding protein cytoplasmic 3)
- PAICS (phosphoribosylaminoimidazole carboxylase and phosphoribosylaminoimidazolesuccinocarboxamide synthase)
- PCLAF (PCNA clamp associated factor)
- PDIA6 (protein disulfide isomerase family A member 6)
- PGK1 (phosphoglycerate kinase 1)
- PHGDH (phosphoglycerate dehydrogenase)
- PPIA (peptidylprolyl isomerase A)
- PTBP1 (polypyrimidine tract binding protein 1)
- PTMA (prothymosin alpha)
- RPL10A (ribosomal protein L10a)
- RPL13 (ribosomal protein L13)
- RPL13A (ribosomal protein L13a)
- RPL14 (ribosomal protein L14)
- RPL17 (ribosomal protein L17)
- RPL18AP3 (ribosomal protein L18a pseudogene 3)
- RPL21 (ribosomal protein L21)
- RPL22 (ribosomal protein L22)
- RPL23 (ribosomal protein L23)
- RPL27 (ribosomal protein L27)
- RPL29 (ribosomal protein L29)
- RPL3 (ribosomal protein L3)
- RPL32 (ribosomal protein L32)
- RPL34 (ribosomal protein L34)
- RPL35 (ribosomal protein L35)
- RPL4 (ribosomal protein L4)
- RPL6 (ribosomal protein L6)
- RPL7 (ribosomal protein L7)
- RPL8 (ribosomal protein L8)
- RPLP0 (ribosomal protein lateral stalk subunit P0)
- RPLP2 (ribosomal protein lateral stalk subunit P2)
- RPS10 (ribosomal protein S10)
- RPS13 (ribosomal protein S13)
- RPS14P3 (ribosomal protein S14 pseudogene 3)
- RPS15A (ribosomal protein S15a)
- RPS16 (ribosomal protein S16)
- RPS17 (ribosomal protein S17)
- RPS2 (ribosomal protein S2)
- RPS20 (ribosomal protein S20)
- RPS21 (ribosomal protein S21)
- RPS24 (ribosomal protein S24)
- RPS28 (ribosomal protein S28)
- RPS29 (ribosomal protein S29)
- RPS3A (ribosomal protein S3A)
- RPS4X (ribosomal protein S4 X-linked)
- RPS5 (ribosomal protein S5)
- RPS6 (ribosomal protein S6)
- RPS7 (ribosomal protein S7)
- S100P (S100 calcium binding protein P)
- SET (SET nuclear proto-oncogene)
- SHMT2 (serine hydroxymethyltransferase 2)
- SOD1 (superoxide dismutase 1)
- SRSF2 (serine and arginine rich splicing factor 2)
- TMEM97 (transmembrane protein 97)
- TPT1 (tumor protein, translationally-controlled 1)
- TUBA1B (tubulin alpha 1b)
- TUBA1C (tubulin alpha 1c)
- TUBB (tubulin beta class I)
- TYMS (thymidylate synthetase)
- UBE2S (ubiquitin conjugating enzyme E2 S)
- W26593
- YBX3 (Y-box binding protein 3)
- YWHAQ (tyrosine 3-monooxygenase/tryptophan 5-monooxygenase activation protein theta)

Study: GDS3089
